Set: CRCGN009_HEPG2_24H:N04
Species: Homo sapiens
Database: Harmonizome dataset Carcinogenome Chemical Perturbation Carcinogenicity Signatures
Description: theophylline 5.05 um perturbation at 24 h in HEPG2 (Carcinogenome)
Set type: small molecule perturbation
Association: gene-small molecule perturbation associations by differential expression of gene following small molecule perturbation
Measurement: gene expression by L1000 assay

Increased expression (1000):
RELB, INPP4B, GFOD1, BACE2, BTK, E2F2, STIMATE, ANO10, VPS28, SATB1, EPHB2, GNAI1, ASIC4, REM1, TAS2R13, ABCC5, CD180, BCO1, SAMD4B, TAC4, OLFML2B, CARMIL1, HIC1, PDE11A, KIF26B,
CCDC177, NPY4R2, AANAT, GPR162, KCNAB3, RAC2, NR3C1, SNTG2, CCDC92, CHMP6, TEF, ETV1, FN3K, EEF1AKMT4-ECE2, PDE6A, CCL2, EMC10, PPIL6, GFM1, KIT, COL14A1, TREH, ANKRD34C, GRIK4, ZIC4,
SNAI1, GABRA6, DYRK1B, GIPR, EFNA2, PHKG2, FKBP6, OR7A17, EMX1, MMP2, NEUROG3, CDK5R1, FGF16, IKZF4, MLLT11, KLHL21, MAMLD1, CCDC134, TRPC7, AMN, DFFB, AGAP2, PAX8, LRRC3, P4HTM,
KLK15, PRDM5, COL4A1, PTK2B, OXCT1, LGALS13, CCT8L2, OR3A2, LCN2, S1PR2, TAS2R16, KIF24, MYLK, SOX30, CCDC82, CRYGA, FOXO4, RFX3, LOXL1, POU3F4, CHRND, GUCA1B, OR3A1, CLDN14, GOLGA6B,
SLC66A3, IL1B, FOXE3, MGAM2, TRHR, FOXE1, SIRT4, HES2, H4C7, WRNIP1, VENTX, CCDC57, UST, SLC2A4, COPZ2, SPIB, GHSR, GABRD, ZNF318, CACNG2, APOL5, OR1D4, HTR6, CAPN1, OR2F2,
CABP2, GRIN2D, KIAA0513, KCNH4, ACR, FFAR3, MS4A2, CNTN6, ZNF225, OR10H2, CD37, PRKACG, SHOX, NYX, KCNV2, GLI1, CSGALNACT1, ZNF613, CENPO, GRIN2B, PAPOLB, DRD5, LMTK2, GRIK3, TRPM6,
PLSCR2, GRK1, PCDHGA11, GRM5, MC3R, FOXD3, DGKI, CABP5, CACNA1G, PRAMEF13, AJAP1, GJA9, RGL4, PARD6B, TPO, TGFB3, GLRA1, SPINT4, ADGRF1, CARD14, IBSP, GABRA1, SLC6A5, PKDREJ, OR11A1,
COQ8B, SPIN2A, AIPL1, GPR132, KRT37, DGKG, PNMA3, SSTR1, CETP, KCNK1, EPHA3, PIH1D1, RFX1, GCM1, APBA1, CCDC9, NPBWR2, KCNJ10, SEMA6B, PRRG2, HS3ST3B1, JAK3, ST3GAL5, DUSP21, ATP8B3,
MSI1, PRRG3, TRPV5, ATXN3L, CBL, TAS2R3, AFF2, ELOA2, OPN1SW, OR1A1, RAB43, CHRM2, IL12A, SLC12A5, FAM90A1, NFKB2, CCIN, MYH15, SSX5, OR2J3, PLEKHH3, ADAM30, TG, ZNF221, KRTAP2-3,
TMEM223, LFNG, FAM110D, PPP1R2C, GRM6, GLT8D2, TRANK1, NDUFAF5, PDZD7, CLBA1, RPL39L, PCDHA10, FBXO24, ADCY10, SYTL2, IGF1, NPHP1, NEU2, MMP26, IFNW1, TPSD1, SCN2A, RAB40A, NOX3, GNG13,
INTS3, HPCAL4, OR5I1, CAPN11, KCNA10, GABRQ, POU6F2, DYNLT3, ADAMTSL4, CMKLR1, OPRD1, SLC5A2, BMP1, IQSEC3, GSC2, FRAS1, B3GALT5, CA10, BEST2, RCVRN, GFRA2, MAP7, RNASE12, EXOC6B, ADAM29,
PTPRD, POLE2, KCND1, SEMA6C, SP140, DRD1, MNMIP1, NEUROD2, CCDC70, WNT3, ALX3, IQSEC2, ABCB8, HOXB8, GUCY2F, EVC, CHRNA10, OXCT2, BRINP3, TANC2, PIK3R3, TAS2R7, CRYGB, IKZF2, MYO16,
PIWIL2, GABRR1, OSBPL7, TAAR2, KCNIP2, SLC25A13, GPR135, ADM2, MAPK4, SCYL3, KHDC1L, LGI2, ASCL2, SPATA31A3, ATP2B3, SPAM1, CBLN1, PITX3, OR2B2, CRYBB1, CDX2, KCNJ16, QPCTL, CPLX2, BMP15,
MAPRE3, GLI2, MAGEL2, TAF1, TFDP3, KCNC1, CYSLTR1, CHRNG, FAM135A, JPH3, FMNL1, FOXH1, PGK2, GPR25, PDGFRB, MAGEC1, TULP1, PLXDC1, MXRA5, ROM1, ST8SIA5, OCM2, GCNT4, UNC5C, HTR1B,
G6PC2, PRKCE, FOXN1, CRX, PRKN, CYSLTR2, ATP1B4, TMLHE, DDX4, NPHS1, LOC107985101, PRKX, ADAMTSL2, PKLR, LRP1B, ADAMTS20, KNL1, DRD4, ADAM21, TLL2, ANKS1B, RAVER2, PCDHGC3, SOCS3, ZNF557,
P2RX6, CFAP68, FOXD2, C1QTNF3, CDX4, NFKBIE, CTXND1, POU6F1, SCN2B, TSKS, OR1A2, SYNGR3, CDH20, SYCP1, PDHA2, RAX, PTP4A3, CCN4, LRRC15, POU2F2, GALR1, SLC8B1, C2CD2L, TAS2R4, KCNK13,
ZBP1, TNN, PCDHB8, KRT35, GP5, SHCBP1L, VWA7, CATSPERG, TMEM156, BORCS6, ZNF235, PCDHGB5, CHRM5, RXFP3, ACE, CNGB1, CHRNA6, OR1E2, RRAGA, ACOXL, SLC34A1, ZNF343, TNFSF11, GHR, GPR85,
MLNR, GATA3, CCDC144A, SHH, TMPRSS5, LIM2, TRIM11, GALNT8, PLA2G5, VPS50, MTA2, PRDM9, LINS1, BMP8A, KCND2, MMAB, SNCB, RGSL1, TCF15, POU3F3, VSTM4, CASP10, FGD6, MRC2, WSCD1,
PRKAG2, NKX2-8, OR2J2, PCDHGA9, FAABTP, ARPIN-AP3S2, MCPH1, GPR31, FRMPD4, NMBR, CD200R1, OMD, PCDHB1, MPIG6B, DKKL1, GPR68, CRISPLD2, SSTR3, ANKRD2, FBXL8, MRM1, PPARG, PRND, RAPGEF1, OPCML,
PRSS50, LIPG, TRMT9B, SCN3A, OR2W1, MMP25, SYNE1, CACNG1, ATOH1, LOC124903372, OPRL1, PRDM11, TESMIN, NOD1, GRK4, FCRLB, MRLN, SPATA17, FOXL1, SSX3, CYTH3, DGKB, GARRE1, LIMD2, FBXW10B,
OPRM1, NTRK3, SRY, PPEF2, LINC02210-CRHR1, IFNA8, SLC24A4, ALOXE3, OR10J1, YIF1B, COLQ, NECAB2, ADAMTS7, AKT2, FAM204A, LRCH1, RPE65, A4GNT, NHLH1, OR2F1, MAGEB3, IMPG1, IFNA6, OR1G1, SLC25A30,
DPF3, CHRNB3, MOGAT3, PRMT8, COL13A1, SGCG, RFPL1, MAGEB4, BMP8B, CD209, B3GALT1, MMP27, ETV3, MLLT1, SLC14A2, TRPC3, TBX4, AGPAT4, ACTL7B, SCN1B, SCRN3, BUB1B-PAK6, SEMA7A, COL5A1, FSCN2,
NTNG2, OVOL3, TRPC5, MT1M, GPR173, SLC26A4, CYTH4, ALX4, OR2B6, ADAM20, PDGFB, HRH4, P2RX3, SORBS3, TCP10L, MYOG, IQCC, BRDT, ADRA2B, IL3RA, ARHGAP4, TSC22D3, LYL1, TIAM1, LTK,
NR3C2, ADRB1, TRPM2, HHLA2, ZNF362, RAB3D, CACNA1E, KCNQ4, GPR12, HEYL, PITPNM3, BMP10, GRIA4, CFAP46, CRYBA1, UCP3, CDC14A, CETN1, OPN1MW3, CDK6, SLC18A1, MROH9, SLC6A7, DCAF4, PRUNE1,
CSNK1G1, PAPOLG, NEUROG2, PCDHB12, GPATCH2L, GLP2R, MYT1L, NR5A1, MYOD1, ARMCX4, HCN4, SPICE1, XDH, ZNF407, GGT5, GRIK1, PACS1, ITGB3, RNF17, ATP2A3, USP19, AMHR2, GRM7, HTR1D, GPR52,
LSAMP, AMELY, OR1E1, ASIC3, GPX5, MAPK8, OMP, GNAT1, PPIAL4H, TADA2A, ASH1L, NFATC1, EDA, ZNF442, CDY1, CABYR, RTEL1, EDN1, TBCEL, TNP2, ABCC9, OR10C1, SIGLEC8, SPMAP2, OR10H3,
S100A5, DUSP28, KRTAP5-3, LIPE, GPR22, MTMR7, QSER1, LEFTY1, HAND2, C5AR2, MUC1, ZBTB6, CDKL5, KCNJ9, VHL, THBS4, SLC28A3, HNF4G, HRH3, NRXN1, NMUR1, KITLG, NXPH4, CDKL2, PBOV1,
HUNK, DSCAM, PURG, NAGLU, VPS53, FAM13C, MC2R, KCNAB1, AVPR1A, ZNG1A, OR1D2, MAGIX, PML, SPACA1, ZNF157, APLNR, HCRTR1, ZBTB7C, PRKCG, SLC8A2, ZNF821, TLE6, CALCR, LOC102725023, ZNF80,
ZBTB7B, CD22, GJC2, S1PR4, SCRT1, DEPTOR, INPP4A, SLC25A31, NEURL1, TIGD6, ADRA1A, CHRNB4, TTC22, CFAP43, TKTL1, CCL24, ABCB9, DLX6, TEX13A, DOT1L, RNF122, CT55, BICDL1, IFNA5, PRICKLE3,
IL1R1, NTN1, FAAP20, MAPK8IP3, MAP3K10, HEPH, EMILIN1, GCM2, NDOR1, HTR7, RGS18, PDE7B, ZNF440, RBMXL2, AGBL3, KRT85, GPR75, SPTBN5, GP6, PRDM8, SLC9A2, RNASEL, GNG3, SNX13, TEX13B,
GNAT3, GML, BSN, OR7A10, CCDC121, DENND2D, NOVA2, SLITRK2, ZNF639, KCNA2, TMEM101, KRT83, WARS2, ULBP1, CSRNP3, ADAMTS9, CDH15, GUCY1A2, PREX2, EXTL1, KIAA0040, NLGN3, AQP6, MTNR1A, AP4E1,
LRRC19, ESR2, NPAP1, A4GALT, CRYBG3, LOC124906280, CEACAM4, TAS2R9, CTF1, PLA2R1, AIRE, CASS4, HTR3B, TAS2R8, RSPH10B2, ARVCF, CHODL, AFF3, PDPN, B4GALNT1, TDRKH, DOP1B, CFAP410, TP73, SLC1A6,
PRR15L, TESPA1, KRTAP1-3, DEFB126, OSR2, NHERF4, MCHR1, BRS3, CCDC186, PCDHA2, SHANK1, SARDH, CLCA1, ARHGAP24, TEX28, FGF8, PSORS1C1, OVOL1, CRYBA2, MXD4, PPP4R4, CAPN6, TCEANC2, FRRS1L, MACO1,
ANKRD40CL, NRIP2, OR2S2, TSSK1B, GPR21, MC5R, MAP2K7, MEPE, TET3, SPATA7, CTAGE1, MYF5, MCF2, KIAA0319, RAPSN, GRM1, ADAMTS6, PLAU, MAP4K1, LGSN, OR7C2, CD48, H2BC15, SGPP1, GPX7,
SPPL2B, STAT2, HDGFL3, ETV7, IRAK4, COL4A2, RECQL5, GRID2, LBX1, WNT2B, NEUROD4, ULK1, ZNF589, PTPN6, TRIM49B, KCNA4, SH2B2, GJA3, TSHR, NID2, NPFF, AGL, CLDN5, COMP, OSGIN1,
HAVCR1, CAMK2A, CELA2B, SVEP1, TBL1Y, PCSK5, ACVRL1, MMP23B, CHST5, STAP1, CASP2, CYLC2, ZBTB33, GRWD1, MEF2D, STON1-GTF2A1L, KCNJ13, DPF1, POLM, LRIT1, STXBP1, DOK3, ARHGEF38, NECTIN1, BRF1,
IHH, CILP, MAPK10, TUBAL3, ZNF391, GNB3, SLC9A5, IL6, ADRA1D, PHKG1, SLC35F6, AQP7, POMT2, RIT2, CNOT4, INO80B, OTUD7B, KLRC4, STXBP5L, PYY, PARP11, NKX6-1, NSUN7, ALKBH4, CDH9,
SCT, ECE1, SLC26A1, LUZP4, MROH7, CASR, CBX2, TTLL3, USP29, BRSK2, H2BC11, ASIC2, CTC1, ZNF81, TEX14, SLC9A3, OLFML1, TASL, NPRL2, CNKSR2, DHRS12, SPO11, SLC2A11, CELF3, USH2A,
MTMR10, CRHR2, MEF2C, PGBD5, GMEB1, ZNF674, CAPN5, ALK, OR7E24, SCNN1D, SLC28A2, ADAM19, XCR1, ARL4C, PACC1, NSG2, DRD3, INSL5, NPVF, MSH4, PAX4, TBR1, SLC22A13, CLCN1, IL13,
CACNA1C, ARHGAP45, TACR3, UNC5B, P2RX2, KRTAP1-1, SKI, BCL2, MAGEB1, KMT2D, AKAP5, CHRNA4, IPCEF1, MMP19, CASP5, NPPA, ADPRH, DIO2, AVPR2, DCAF15, SULT1B1, CPT1A, CPNE6, GUCY2C, MKRN3

Decreased expression (1000):
PCNA, STX4, NLRP2B, NT5DC2, TCEAL4, STUB1, DPH2, PECR, TIMM9, ZMIZ1, CRELD2, LSR, B4GAT1, CDC20, SLC7A5, PUF60, MRPS16, CLPX, KHDC4, HSD17B11, FABP5, PGAM4, TWF2, RPIA, ISOC1,
THAP11, PRKCD, PAFAH1B3, G3BP1, PEG10, HSD17B10, NCAPD2, SLC35F2, ZDHHC6, LBR, FAIM, DUSP6, ARID5B, PCID2, AKAP8, PSRC1, SAE1, DFFA, STK25, TM9SF3, TMEM109, TLCD3A, IARS2, SACM1L, AURKB,
ARFIP2, RNASE7, ABCE1, TMEM50A, PLEKHJ1, IGF2BP2, DRAP1, PMPCA, TOMM34, SNRPC, FOSL1, MTFR1, DEK, IBTK, CASC3, MANF, DNAJA3, TNFRSF21, UBE3C, BNIP3L, TSEN2, XRCC6, CETN3, CCDC86, KEAP1,
AKR7A2, SSRP1, CTPS1, SDHC, DHRS7, CCNH, GFUS, PSMF1, MYL9, TOPBP1, PPP1R26, EXOSC8, STMN1, UAP1, SLC2A6, NELFB, TRIB1, PFDN2, HDAC2, CD58, TBC1D8, HSPA5, CIAO2B, P4HA1, RBM6,
SEH1L, HAT1, GTPBP8, RPN1, TUFM, ECD, TM9SF2, NUCKS1, SMC3, CCT5, PRCP, TENT4A, PSMG1, SEC61A1, COG7, CERK, CCT7, TRAP1, RFC2, DNAJC5, LYPLA1, MNAT1, POGK, UCK2, TOMM70,
NIT1, HMG20B, PEPD, MRPL4, HYOU1, PAM16, VPS4B, CHMP4B, CKS1B, TRIM13, MYDGF, EPB41L2, PLS1, GBE1, CDK1, HSPE1, BLCAP, ENTPD6, IPO5, TRIB3, USO1, NAE1, ICE1, SDF2L1, ZNF274,
MRTO4, DTYMK, SAMM50, MSMO1, RWDD3, M6PR, TMEM258, ABT1, YIF1A, POLR2F, SNRPA, BCKDK, SPCS1, PSMD3, HMGCS1, CHAF1A, CHUK, GTPBP3, PSMA3, TOMM6, TCFL5, MEA1, INPP1, TMED10, SDC4,
BRD7, SLC25A32, PNN, DDX46, UBE2K, LRRC40, THOC1, CYB5R3, MGAT4B, TMEM33, SNRPB, FEN1, ARGLU1, CCNA2, SLC5A6, STOML2, VKORC1, KIF2C, FASTKD5, CRYZ, SLC35A3, FDFT1, AGMAT, LAPTM4A, CD164,
AHSA1, APMAP, EIF4G1, PPID, GNL3, RAB5IF, RECQL, PPIP5K2, RNMT, ACLY, CCND3, SEC23B, FANCG, RAI14, PEX19, GFPT1, ATP1A4, IFRD2, ALDOC, TBC1D4, TBCB, NPLOC4, DPM1, LSM3, STX1A,
IDH3B, SCML2, MOGAT1, SNX6, METTL22, MVP, FOXM1, NHP2, ITFG1, MACROD1, INHBE, CAPZA1, CNDP2, EMC6, MRPS7, CXADR, TRIP13, SLC30A9, CHEK1, TTLL12, PDCD5, CASP3, UBA2, ECHS1, USP14,
PES1, TIMM23, CARS2, HNRNPDL, TMED9, ZW10, TMEM147, ASCC2, MAGOHB, ZNF586, TXNDC5, C2CD5, NOC3L, DDB2, PCNP, NUDC, RNPEP, PEBP1, WSB2, REEP5, TMX1, SLC75A1, MICALL1, NUP62, UQCRQ,
TRIOBP, PDZD2, ESF1, SUMF2, PIK3R4, NETO2, NAP1L4, ATF6, APH1A, PNO1, LAS1L, TUBB4B, HACD2, SRSF2, HEATR3, NEK7, SIGMAR1, CEP192, BMS1, PANK2, NOLC1, MCFD2, DHX15, MTHFD1, HADH,
COPS7A, ADAM10, TMEM39A, GALE, NEDD8, HAX1, TRAPPC3, LONP1, PLS3, CHD1, RPS4Y1, GDF15, EIF6, BEX2, TMEM45A, PLEKHA5, BTAF1, MXRA7, LRRC47, SKIC2, GABPB1, PLOD1, GINS1, EIF4EBP1, TMEM123,
TMED2, POLR2E, ADI1, TMED7, LPGAT1, DCTD, ETFA, TGFBR3, NOL11, VPS4A, MAFF, PYGL, SLC25A46, NEMF, LGMN, POMP, FHL2, TNPO1, CDCA8, DMXL1, CKLF-CMTM1, CBFB, BCS1L, HNRNPAB, ALAS1,
CHMP2B, CUL4A, RTCB, MRPS22, LOC124907782, CNIH1, DCPS, NIT2, GAMT, SEC16A, SMNDC1, DNAJA1, ITGAE, YARS2, RUVBL2, TSPAN6, NPAS2, APIP, SNX5, PRPF38B, SCCPDH, NELFE, SHMT2, PUM3, NIPSNAP1,
MTX2, KDM1A, AXIN1, CPNE3, ARL6IP1, SPDEF, MRM3, KRT23, CCDC59, PPP1R8, ST13, ADSL, UBA5, SH3D19, SPCS3, ENO2, MANSC1, NPTN, CSE1L, TIPRL, CCNB2, MRPS27, SMCO4, BIRC5, BFAR,
PDIA6, DNAJC9, ANAPC1, NOP56, SEC61G, SNRPD3, RBCK1, NUP54, XRCC5, SQSTM1, SLC25A16, LYPLA1-TCEA1, SF3A1, POMGNT1, UBE2L6, PSMB10, LAP3, WAPL, COG4, FKBP1C, PSMA5, GRPEL1, NRIP1, CDK18, SSR2,
UFM1, EMG1, SUCLG2, HACD1, NXT1, URI1, BABAM1, DDX19A, METTL9, CYB5A, ELOVL1, PLK1, SPDL1, SALL2, CAPZB, FNBP1L, ILKAP, CEBPA, JUN, SH3BP4, SINHCAF, LAMTOR5, WASF1, AGPS, HNRNPM,
MTHFD2, SEC13, FBXW4, PHKB, TMED5, POLR1A, NFKBIA, P4HB, MRPL11, PIP4K2B, TRIP12, GAR1, LSM6, PDS5A, VDAC1, CLPP, MRPS2, GMPPA, CMC2, ACADVL, PTK2, CAMK2N1, EDEM1, NSFL1C, DERL2,
CEBPG, GET1, CCT3, ZWILCH, STIP1, MPST, ZC3H7A, GTPBP2, ERLIN1, WDR77, NVL, BUB1B, RBM39, LRIG1, EDF1, NUP133, SNRNP25, HAGH, PIGK, NOL7, GOT2, XPO1, ZNF32, ZFAND1, IDH1,
TLR4, COX17, TMEM230, SUPT16H, EIF2D, DDOST, PTPRK, B4GALT3, QTRT1, TRAF1, ZFR, PPIB, BZW1, HMGXB4, HNRNPF, ITGB1BP1, VTA1, HMGA2, SUN2, FBXO7, EPHA2, MLPH, SRFBP1, BCL2L2, CX3CR1,
RAB4A, ORC6, BANF1, CEBPB, MLF2, MAP3K4, EIF4H, DDIT4, HACD3, HDHD5, ACTN4, HMOX1, ILF2, FAT1, SNRPB2, SLIRP, RRM1, PRPSAP1, EIF3J, PPP1R14B, MTRR, ENTREP3, RAN, CCT6A, IST1,
NUP155, SMPD4, EIF3CL, B4GALT5, CSNK2A2, NDUFA9, SEC24C, RPS15A, DHX16, PSMD8, RBM15B, GMFB, EEF1E1, LYZ, ARPC2, DUS1L, PPP1R3C, PARP2, MAIP1, GHITM, PAQR4, PYGB, TAF11, NUDT15, POLR1B,
MZT2A, CIRBP, PARN, TMEM214, NUCB2, CLUH, SNRPD2, RPS24, MAPRE1, RABGGTB, USP1, POLR3D, POMK, CES2, HIRIP3, WDR18, ADGRA3, POLR2H, AKR1A1, DDX1, ACP6, SERPINA7, PEA15, LSM4, ITGB3BP,
TRPC4AP, ETHE1, ALG5, ZCCHC8, HNRNPA2B1, RFC3, GLO1, TSR3, SCRIB, USP39, RBMX, SRPRB, HSPD1, ATOX1, TFAM, TSPAN4, PRPF19, RPL37A, HRAS, WDR43, MPHOSPH6, PSMD7, PPIH, ZWINT, DDRGK1,
MRPL23, PSME2, S100A8, AHSG, NCK2, MSL2, FCHO1, DUT, KANSL1, KIFC1, AK4, MRPL58, PRNP, IL32, FTH1, CDC42SE1, QSOX1, AIMP1, CDS2, MCM4, IFRD1, SLC35A1, SERPINI1, MCM10, PDE6D,
CALR, PRKDC, MSL1, DDX50, SPRY2, SNRPF, HNRNPR, TESC, RIPK4, CMPK1, ZCCHC2, MUC7, ARL6IP4, BYSL, TMED1, ENY2, EIF4E, MRPL9, SAA4, NCAPG2, DDTL, VTI1B, XPO6, ERH, ANP32B,
TSPO, TXLNA, ITPA, DDX47, CTSL, BTBD3, COMMD1, ST6GALNAC2, MRPS35, ADORA2B, HSP90AA1, PHLDA2, SH3BGRL3, GNG5, MELK, RHOBTB1, RIOK2, TRIM36, GOLT1B, PMF1-BGLAP, NIP7, MED28, PIGF, SOAT2, TCEAL2,
MYC, YWHAQ, HJURP, DDB1, FNTA, CENPE, RPN2, TIMM10B, HSDL2, MED21, TPM4, MRPL40, WDR82, PMS1, DDX23, CUTA, HARS1, IMPA1, KDSR, ALDH9A1, IMPDH2, SEZ6L2, PA2G4, HINT1, PHB2,
TRAPPC4, SLC31A1, INSIG2, FIS1, PFAS, RAB13, PBX1, SELENOW, TPX2, DENND4B, ACTR10, APOB, CSRP2, POLA2, ARPC5, RPP30, ACIN1, FCER1G, MAGED4B, APOH, AAMP, APOA2, ECM1, HNRNPH3, AQP3,
KPNA3, UCKL1, RBBP4, KDELR2, CTCF, DAG1, SLC39A6, PCBD1, TUBG1, PPP1CA, NOP16, CDC25B, LYRM4, TCTN2, SLC35B1, DHFR, FAF1, ARF6, CPSF4, SELENOT, PTPRF, FADS2, MALT1, TYROBP, UQCR10,
TCEA2, IPO7, UBE2D3, EIF4ENIF1, TARBP1, KRT18, FLOT1, TBC1D31, H1-0, PLOD3, SERP1, TIMM10, CDC37, DENND5A, HNRNPA3, KARS1, HEATR1, GCC2, SLK, UQCR11, GALNT1, RFC4, GGH, S100A9, RCN1,
ARHGAP9, PUS1, TOMM22, NDUFS1, GALNT2, STATH, NAT10, PSMC6, NDUFS6, IGFBP1, DPYSL2, THOP1, HPS6, BRIX1, GET3, ANGPTL8, CGGBP1, AKT1, FBF1, SRSF10, TARS1, RAB7A, DBR1, HSP90AB1, JMJD6,
BLVRA, TMEM186, PRRC1, CARHSP1, UBE2V2, ZMPSTE24, RNF130, SLC38A10, AZGP1, PYROXD1, BST2, GOLGA4, TCP1, HSPA9, RPL23A, CTNNB1, CRISP3, TES, TTK, ANKRD40, ITIH2, TMEM208, ANKRD27, PALB2, SRD5A1,
MTG1, MAP2K1, MAN2A1, HACL2, RAD54L, GATB, AHCYL1, FN3KRP, CST5, COA4, ARPC5L, PDIA4, AMDHD2, HP1BP3, PPP4R1, SECISBP2L, PFKP, DDA1, MRPL24, TMBIM6, YTHDF3, TATDN2, CAPRIN2, PJA2, SDC1,
MAPKAP1, CTSA, STX16, CERS2, UCHL5, STAMBP, NCOA4, U2SURP, GLRX2, METTL17, NIBAN1, IRAK1, HS2ST1, NAV2, CRNKL1, NCSTN, KIF2A, AIDA, ABCD3, MAPK6, TUBB2A, TOR1AIP1, TIPIN, SFXN1, GNAS,
NDRG1, NDUFAF4, FUT1, OSTM1, HOXA5, SMIM10L1, DNMT1, TOMM40, G3BP2, NENF, PGLS, RNF139, WDR12, SF3A3, ANXA5, RPL13A, DSCC1, GSTM2, MIURF, PITPNB, PGRMC2, PDF, VPS45, RIC8A, CAPNS1,
EIF1B, NDUFA10, CENPB, SRSF7, ZNF593, LRRC8D, RAD21, SLC7A11, FAH, COASY, CMTR1, USP7, RAB38, GIGYF2, SS18L1, UFC1, APOC1, NDUFS2, TOP2A, MCM5, CD151, CDC45, NSMCE4A, DAZAP1, MPDU1,
SH3GLB1, TIMM17B, NME1, RAP1A, AUNIP, SETD6, ABCF3, GTF2IRD1, SF3B2, MBOAT2, SEC61B, HNRNPD, PIPOX, UBE2L3, ATG101, NCAPH, SRMS, TSPAN3, CDC73, COQ4, ADO, METTL25B, MZT2B, MFF, PRDX4,
UTP20, PDXDC1, STK26, LOC102723713, ERAL1, WDR45B, RAPGEFL1, DROSHA, GNAI3, MMS19, ARPP19, ADIPOR1, KCTD3, PIK3CB, CENPS-CORT, PABPN1, CDC6, EI24, RALY, ACYP1, ESYT1, PROS1, CNOT7, GTF2H5, KLHDC2
